Gene list: BD-68-PM33_0.01uM
Species: Homo sapiens
Database: Harmonizome dataset NIBR DRUG-seq U2OS MoA Box Gene Expression Profiles
Description: Dose=0.01uM, Crt 0066101, protein kinase d inhibitor targeting PKD1 (Novartis, 136189563)
Link: https://pubchem.ncbi.nlm.nih.gov/compound/136189563
Set type: drug perturbation
Association: gene-drug perturbation associations by differential expression of gene following drug perturbation
Measurement: gene expression by RNA-seq

Increased expression (1):
RPS14
